Organism: Homo sapiens
Source: Harmonizome dataset NIBR DRUG-seq U2OS MoA Box Gene Expression Profiles
Set type: drug perturbation
Association: gene-drug perturbation associations by differential expression of gene following drug perturbation
Measurement: gene expression by RNA-seq

Increased expression (7):
TAGLN NBEAL1 MYEOV RPL12 TPM1 GMPR FRG2C

Decreased expression (7):
DHRS2, MT2A, CPA4, KAT7, ACP2, GSN, FTL

Gene list: DA-59-ZD74_1uM
Dose=1uM, Bosentan, Endothelin ETB Receptor Antagonists;Endothelin ETA Receptor Antagonists targeting EDNRA, EDNRB (Novartis, 104865)
Link: https://pubchem.ncbi.nlm.nih.gov/compound/104865
